# xylometazoline-1423

Organism: Homo sapiens
Source: Harmonizome dataset CMAP Signatures of Differentially Expressed Genes for Small Molecules
Set type: small molecule perturbation
Association: gene-small molecule associations by differential expression of gene following small molecule perturbation
Measurement: gene expression by microarray

Increased expression (100):
SPIDR RECQL4 ATG2A TRIM29 CA14 GIMAP5 RETREG1 ZMAT3 ZC4H2 ARHGEF2 NCR2 HNRNPL ZC3H12A SSTR4 HNF1A GJB3 ACADS CCHCR1 PIM2 BMP2K CADM3 CAPRIN2 NAA80 CD84 APH1A
FEM1B HLA-DOA RPL23AP32 CLN8 CIAO3 RBM12B SRSF7 FGFR1 MVP SERBP1 WDTC1 HTRA2 B4GALNT1 PLEK2 SPN APBA2 CRMP1 SMAD3 PAQR6 AGRN LOXL3 ZNF710 PLA2G15 FLCN INHBC
CREM EEIG1 RPAIN GAA GNG7 IRF2BP1 MAP2K5 PADI1 NCAPH2 ETV7 EPHB2 RUNDC3A HLCS ITGAM FUT6 CRK KDM2A LPP SUZ12P1 E2F4 OCRL UBOX5 APOC1 SALL2 KAT8
DGCR11 PIK3IP1 FBXO31 JRK FNBP1 AKAP11 PTPRU STN1 RUNX1 RORC MAN1B1 JAG1 IL18BP ELMO2 GOLGA1 CTSZ HBB ART1 PLD2 SFTPC GON4L LILRB2 FBXO42 TRPM3 DCAF15

Decreased expression (98):
DDX31, DNAJC12, LINC00312, QTRT2, COMMD10, ATP8B1, ENTR1, GALNT11, ZNF217, FANCL, HDAC9, H2BC12L, CLTCL1, GTF2F2, LAS1L, JMJD4, PHLDA3, ZNF250, UBE2O, LMAN1, PHLDA2, ELP3, GTF3C5, CASZ1, MBTD1,
MEX3C, SLPI, TAF15, DNAJA4, CD151, CRY1, STK39, SEH1L, TLCD3A, TTF2, H2BC6, DDX54, GPR183, AXIN1, PIBF1, ABHD3, ECT2, APIP, NFE2L2, BRIX1, MRPL33, AP1B1, POMT1, TFAP4, RSL24D1,
DENND4A, ZNF189, PRRC1, MPC1, TRMT2A, PAK1IP1, FUBP3, DCK, ACVR1, CTPS1, PRKX, SERPINB10, ZEB2, PSG4, NDUFA8, UBE2NL, GTF2H3, SEC22A, SLC35A5, DAPP1, KCTD3, KLHL21, METTL18, NAA50, TMEM14A,
SAMHD1, FAM3C, NR1H2, UBXN6, POTEKP, ADAM9, SNX6, GRPR, MAGT1, FCHO1, RIOK2, MYL12B, UGGT1, TSLIG2, CBLL1, GSTCD, GATC, KIFAP3, GIMAP6, ZNF175, ACSL4, PID1, ZNF408
